Cell-essential genes in 624-mel, CD8+ T cells
Homo sapiens, BioGRID ORCS

A two cell-type (2CT) CRISPR assay was carried out which consisted of human T cells as effectors and melanoma cells as targets in order to identify genes essential in tumours for the effector function of T cells (EFT).  This  2CT-CRISPR assay identified loss-of-function genes in Mel624 melanoma cells conferring resistance to T cell-mediated cytolysis. (Re-analysis of 2CT-CRISPR enrichment screen using RIGER.)

Cells: 624-mel (Melanoma Cell Line)
Setup: T cell exposure, 12 Hours, CD8+ T cells
Phenotype: cell proliferation
Library: GECKO v2 (CRISPRn, knockout, Cas9)
Format: Pool, positive selection
Genes scored: 947
Analysis: RIGER
Hit criterion: Score.2 (p-Value) <= 0.05
Study: Patel SJ (2017), PMID 28783722

Hits (747):
HLA-A, B2M, MLANA, SOX10, CD58, TAP2, TAPBP, SRP54, TAF3, MAD2L1, PSMB5, RNPS1, TAP1, APLNR, CRKL, COL17A1, RPL10A, RPL23, KIF11, EEF2, SUPT6H, RIPK1, RPL24, PLD3, SEC61A1,
EQTN, RPL38, TM4SF1, NIPBL, MIPOL1, TAF5, AURKA, GABPA, RBM18, KHDRBS1, KCNMA1, EPS15L1, DNTTIP2, FAM86B1, PRPF40A, BANK1, RTF1, VHL, ASH2L, SLC25A51, ACTG1, CMTM6, CASP8, FADD, FCHO2,
RPL23A, RPL18A, ZNF716, SCMH1, PSMA6, SLC1A7, NHLRC3, STAT1, POU2F1, FAM47C, FSHB, NUDT5, KCNRG, ANKLE2, PMAIP1, TCEAL7, ACY1, ELP5, NIP7, ARIH1, GPX8, CLPSL2, MBTPS2, MAU2, RPL9,
CLECL1, RPS10, STK38, DHRS4L2, HNRNPAB, ROM1, LRTM2, JAK1, IFTAP, SP1, RAD1, IFNA8, RPL8, SKA3, OTC, USP10, WAC, NOP53, FOXM1, NLGN3, TBP, GTF2H5, SEMA6B, BRAF, EEF1B2,
MSN, INPP4B, VN1R1, CCP110, ZNF430, KRTAP24-1, VPS37D, U2SURP, PROM2, SULT1A1, ANG, DNASE1L3, IFNGR2, ADM5, NID2, RAD21, CHCHD7, RPL35A, H2BC17, VPS26C, CALR, HECTD2, LBR, EIF2S1, PLA2G4B,
CDC7, MYC, TGIF2LX, PSMC2, TMEM230, ZNF619, AATF, TNFSF9, FIP1L1, PRG2, RPL7A, MAP3K5, RECQL4, CPSF4, CDK20, C6orf52, HIVEP1, FAM86C1P, SHISA4, NR2F6, RNF20, SPAG1, KCNK5, TSLIG3B, MYF6,
BARHL2, CDC73, MPLKIP, ZNF433, ATXN7L2, CAPN8, C6orf136, KPNA1, NKX6-3, PTF1A, RPLP0, H2BC7, SLC5A9, MED16, ICAM1, OS9, RPL21, ZFYVE28, SCD, PRDX1, FARSA, BCORL1, C5orf47, PHF1, MITF,
COCH, S100G, CCL24, LAMTOR5, E2F1, MED12, TOR1AIP1, SLC4A7, ZNF850, RPL34, CFDP1, TRAF1, LAIR1, RPL13, MT1B, ZNF689, TNIK, PRMT2, STX17, GMIP, MAP4K2, MCM10, SYVN1, SLC2A3, CLDN22,
PAM16, OR52I2, ZNF415, PRTN3, TFRC, RPL10, STAM, RFK, TLR10, CCNDBP1, RPL36A, TMEM14C, AP1S3, NUDT10, PPP1CB, SRPK1, NCKAP1, NSUN6, TRAF5, RPS27, PAICS, CCDC93, NSF, CHST15, KPNB1,
SEC11A, ST20, ITGA2B, BRMS1L, UNC5CL, GSTA5, KLRG1, PPP2R3A, BPIFC, RPP38, SRSF2, ZNF146, RFT1, PDPR, CYB5D1, PKD2, ACTR1B, CDC45, SNRPF, RPS18, RPS2, RPL36, ALB, TMEM236, RHBDD3,
CMC4, KRTCAP2, CXCL1, U2AF1, PSMD7, TGFA, RAB21, C11orf21, COX20, MAPK8IP3, NUDT1, WDR75, GSS, DBR1, RO60, TASOR2, EIF4A3, AGAP6, DAAM2, GAB2, PSMA5, KCNC4, PLIN1, NOTCH4, USP4,
NANS, CST4, CD69, GNB3, STAP1, TSNARE1, ASPDH, IFNA16, RNF220, DOC2A, FUT1, TBCA, TRMT112, RPS26, ADO, HCFC1R1, SIGLEC7, ZFP2, EBI3, TMEM8B, UNG, ZNF613, FGG, TAF11, ERMP1,
CCRL2, HSPE1, TPTE, CDK7, HINFP, UVSSA, RHEBL1, EXOG, RPL37A, ESD, PPP4R1, ECHDC3, PDCD10, MMP26, DTNBP1, TMEM150C, NPM1, BAIAP2, RPRD2, SLC35E3, TTC8, CENPH, WWC2, IDNK, CCNB3,
LYRM1, TEX30, SETD6, APCS, GATAD1, RNLS, FAM50A, ZBTB9, CALN1, SRL, COPZ1, ZBED11, PRIM1, LMLN, FGF4, CD4, ZNF222, CALHM2, PRSS36, OR7A17, PTBP3, TM2D1, ZNF770, COPB2, TWF1,
ITGB1, OCLN, SLC36A3, ARHGAP21, MYL5, CCL25, SUPT5H, DEK, TUBGCP4, RAB41, HOXB3, SGCD, ACTC1, ZNF461, TBC1D23, TEK, STX12, RRP12, IL17C, FOXQ1, ANP32E, ELOF1, INO80C, OR2T3, AP5B1,
CWC15, RRM2, TESC, UBN2, RPS25, BPTF, CARD16, SLC19A1, PTPN18, KIF12, APOE, CORO1C, PTX3, CDK11B, POLE, KRT6C, ACSM5, CA12, LAD1, CPXM2, DEFB108B, CSNK2B, KATNA1, CTDSP2, MCCD1,
GPR162, SQLE, CTCF, SEMA3C, TPRN, GARS1, ZNF106, PARD6A, ST8SIA6, C22orf46P, TTC1, ANKRD30B, TNRC6B, GNA11, A3GALT2, ANAPC4, NR2C1, PDK1, TBC1D15, CDKN2AIP, DBN1, OSBPL10, ANKRD36, TAOK2, RAB11FIP4,
INTS6, TRIM4, EIF2S2, ZNF552, SMC2, MSRB1, CDC42EP5, TMSB10, CDHR1, BCL10, ETV1, CTDP1, CYP4F2, SOX8, C15orf40, OTUD6A, DNAAF9, PLAC8, FAM222B, DYNLL1, SINHCAF, RPL7L1, OR10G8, UBA52, TUBA1C,
MED25, ELOVL6, C8orf44, COL5A1, LY6G6C, OR51I1, MED13L, CERS2, CELF5, PSMB2, NME1, ARFGEF1, SHLD1, STXBP3, ATP11B, GUCA1A, RIOK2, GPRC5D, ZXDA, DSC2, XYLB, SIGMAR1, TSPAN19, ACSBG2, SGSH,
LILRB5, CCDC28A, LRRCC1, NEXMIF, GNAT2, C5orf52, NFYB, SLC24A4, QPRT, HHEX, TJAP1, CATSPERG, ELP1, RAD52, AOAH, RC3H1, ZNF846, PRR25, HCFC1, PDPN, IFIT3, RUSF1, EIF3B, RGS14, COQ9,
OR2T35, CILP, ZC3H7B, MYH1, RBM25, PSMA7, SAMD4B, PTPRK, ATP2A1, CEP95, SMOC2, MED17, EIF5A2, CYTH3, BRD4, KCNH2, KISS1, IMPA1, CCNE1, IGHMBP2, MRTO4, CACYBP, EIF1AX, AGXT, ABCC2,
BCCIP, LUC7L, CDCA2, ZFP42, IBA57, TET3, COL18A1, SLC16A7, LYRM9, IGFL2, IL33, SH2D7, NUDT8, ELMO3, RFX8, OR1J1, LANCL3, GPR52, ALDOC, CCDC77, ZDHHC8, KHNYN, PREX1, H2BC12, PSMB4,
C9orf153, BCL2L12, AGO4, SPRED1, ZC3H8, PTPRCAP, LTK, SMC5, ACTL6A, MMP14, PRAP1, GFRA2, KCTD20, SPCS2, TDRD3, ZBED4, TMCO4, CDYL, NDUFAF5, MGST3, STK32A, GNPTAB, POLR3F, FPGS, FCGR2A,
TTF2, OR6B3, RELN, TMEM119, FAM216B, TMEM105, FBXO47, HAUS7, RASL11A, PAN2, TMEM74, DEFA4, MT1G, NUP54, ZNF229, CD14, UBTD1, NOP56, GSTCD, CDCP2, PHLDA2, AKT3, AQP3, NEK2, CDC14B,
BECN1, PLEKHG4B, OR2J2, TGFB2, CDC37, DDX49, TSPAN13, ATF4, OR5A2, SGMS1, POMP, STXBP1, TLE4, PAGE2, GSTT2, SLBP, CHMP7, SRI, DAB1, COMTD1, SHOC2, SLX4, RAB5A, PLCB4, APOL6,
ASB16, ZNF280C, MAPK8, PTGER1, FTMT, C2CD4A, CAVIN3, TLK1, SMPDL3A, ZCCHC10, LRRTM4, ABHD8, EEA1, XRCC4, KIF1B, RAB44, PARD3, ZNF253, OR10H3, TMEM151A, COL25A1, VTN, AIDA, SLURP1, RBM22,
STK11IP, TUBB2B, SPDYE3, HAUS4, LINC03041, LEKR1, CALCRL, CNP, DSG2, COLEC12, TMEM50A, OR5C1, LSM5, ATRAID, H2AZ2, RPSA, RORC, ALDH7A1, SDHA, ATF1, OR5AR1, PLAC8L1, FAXDC2, MS4A3, GAST,
ARHGAP11B, NDUFA8, CDIPT, OR2A12, RIGI, FCGR1A, ZFR, PDHA2, CRMP1, CHP2, TMEM39A, SMG1, FICD, COQ4, BAIAP3, OTX2, TPD52L2, RAG2, ACP5, ADAMTS17, TANC2, SLC44A4, FAM9A, TPO, NTNG1,
CASP2, HOXA4, WNT5B, POLR1F, C9orf57, SLC4A1AP, LINC02915, UGT8, SACM1L, CXCR6, EPHA3, RNF135, DNAJB6, ZFHX3, SBK2, TSPAN12, SUPT16H, WASHC3, MACO1, MFAP1, PORCN, DOHH, FAM111A, PIGB, DNAJB8,
RPS3A, CUX1, MRPL27, NMD3, PEF1, VGF, STAT4, PSTPIP2, CYTH1, NPAS4, NME1-NME2, AVEN, PPWD1, CHCHD4, KRTAP19-6, RIPPLY1, TULP1, SIRT3, AAAS, FPR3, RBBP8, MAS1L
